Organism: Homo sapiens
Source: Harmonizome dataset Tahoe Therapeutics Tahoe 100M Perturbation Atlas
Set type: drug perturbation
Association: gene-drug perturbation associations by differential expression of gene following drug perturbation
Measurement: gene expression by RNA-seq

Increased expression (100):
- FN1 (fibronectin 1)
- VEGFA (vascular endothelial growth factor A)
- MYH9 (myosin heavy chain 9)
- B2M (beta-2-microglobulin)
- MSN (moesin)
- HIF1A (hypoxia inducible factor 1 subunit alpha)
- STC1 (stanniocalcin 1)
- POTEF (POTE ankyrin domain family member F)
- ITGB1 (integrin subunit beta 1)
- GBE1 (1,4-alpha-glucan branching enzyme 1)
- DSCAM (DS cell adhesion molecule)
- PALM2AKAP2 (PALM2 and AKAP2 fusion)
- SRRM2 (serine/arginine repetitive matrix 2)
- FTH1 (ferritin heavy chain 1)
- ATP13A3 (ATPase 13A3)
- DOCK5 (dedicator of cytokinesis 5)
- CALR (calreticulin)
- PGK1 (phosphoglycerate kinase 1)
- LRRFIP2 (LRR binding FLII interacting protein 2)
- COPA (coat protein complex I subunit alpha)
- PTK2 (protein tyrosine kinase 2)
- RNF145 (ring finger protein 145)
- KMT2E (lysine methyltransferase 2E (inactive))
- HNRNPU (heterogeneous nuclear ribonucleoprotein U)
- GPCPD1 (glycerophosphocholine phosphodiesterase 1)
- THBS1 (thrombospondin 1)
- PABPC1 (poly(A) binding protein cytoplasmic 1)
- ZNF148 (zinc finger protein 148)
- SMG1 (SMG1 nonsense mediated mRNA decay associated PI3K related kinase)
- SETD5 (SET domain containing 5)
- PRRC2C (proline rich coiled-coil 2C)
- ZNF292 (zinc finger protein 292)
- GSK3B (glycogen synthase kinase 3 beta)
- MKI67 (marker of proliferation Ki-67)
- ECT2 (epithelial cell transforming 2)
- OGT (O-linked N-acetylglucosamine (GlcNAc) transferase)
- SPTBN1 (spectrin beta, non-erythrocytic 1)
- CEMIP (cell migration inducing hyaluronidase 1)
- SPARC (secreted protein acidic and cysteine rich)
- WDR43 (WD repeat domain 43)
- CTNNB1 (catenin beta 1)
- NBAS (NBAS subunit of NRZ tethering complex)
- EYA1 (EYA transcriptional coactivator and phosphatase 1)
- SPRED1 (sprouty related EVH1 domain containing 1)
- BHLHE40 (basic helix-loop-helix family member e40)
- EEF2 (eukaryotic translation elongation factor 2)
- CD44 (CD44 molecule (IN blood group))
- PNISR (PNN interacting serine and arginine rich protein)
- CENPF (centromere protein F)
- PDIA6 (protein disulfide isomerase family A member 6)
- INSIG2 (insulin induced gene 2)
- PPP2R2A (protein phosphatase 2 regulatory subunit Balpha)
- WWTR1 (WW domain containing transcription regulator 1)
- DDIT4 (DNA damage inducible transcript 4)
- PUM2 (pumilio RNA binding family member 2)
- CDK19 (cyclin dependent kinase 19)
- MINDY2 (MINDY lysine 48 deubiquitinase 2)
- NCKAP1 (NCK associated protein 1)
- NUP58 (nucleoporin 58)
- GOLGA4 (golgin A4)
- FOXJ3 (forkhead box J3)
- ZNF207 (zinc finger protein 207)
- TGM2 (transglutaminase 2)
- NR3C1 (nuclear receptor subfamily 3 group C member 1)
- RBPJ (recombination signal binding protein for immunoglobulin kappa J region)
- SNAP25 (synaptosome associated protein 25)
- RHOA (ras homolog family member A)
- PCM1 (pericentriolar material 1)
- HSP90AB1 (heat shock protein 90 alpha family class B member 1)
- YWHAE (tyrosine 3-monooxygenase/tryptophan 5-monooxygenase activation protein epsilon)
- KIF5B (kinesin family member 5B)
- LUC7L3 (LUC7 like 3 pre-mRNA splicing factor)
- MYL6 (myosin light chain 6)
- BIRC6 (baculoviral IAP repeat containing 6)
- SF3B1 (splicing factor 3b subunit 1)
- CORO1C (coronin 1C)
- SBF2 (SET binding factor 2)
- MATR3 (matrin 3)
- RAD23B (RAD23 nucleotide excision repair protein B)
- ATP2C1 (ATPase secretory pathway Ca2+ transporting 1)
- MACF1 (microtubule actin crosslinking factor 1)
- BNIP3 (BCL2 interacting protein 3)
- YEATS2 (YEATS domain containing 2)
- TMF1 (TATA element modulatory factor 1)
- ACTR3 (actin related protein 3)
- DNAJC5 (DnaJ heat shock protein family (Hsp40) member C5)
- RB1CC1 (RB1 inducible coiled-coil 1)
- GIGYF2 (GRB10 interacting GYF protein 2)
- FLNB (filamin B)
- HIVEP2 (HIVEP zinc finger 2)
- TPM3 (tropomyosin 3)
- BCLAF1 (BCL2 associated transcription factor 1)
- ADAM17 (ADAM metallopeptidase domain 17)
- CRLS1 (cardiolipin synthase 1)
- XPO1 (exportin 1)
- TP53BP1 (tumor protein p53 binding protein 1)
- AVL9 (AVL9 cell migration associated)
- KPNA1 (karyopherin subunit alpha 1)
- SCAF11 (SR-related CTD associated factor 11)
- HNRNPUL2 (heterogeneous nuclear ribonucleoprotein U like 2)

Decreased expression (100):
- HSPA5 (heat shock protein family A (Hsp70) member 5)
- GAPDH (glyceraldehyde-3-phosphate dehydrogenase)
- TIMP3 (TIMP metallopeptidase inhibitor 3)
- PSD3 (pleckstrin and Sec7 domain containing 3)
- FTL (ferritin light chain)
- ABL2 (ABL proto-oncogene 2, non-receptor tyrosine kinase)
- NDRG1 (N-myc downstream regulated 1)
- CDH13 (cadherin 13)
- FHIT (fragile histidine triad diadenosine triphosphatase)
- COL1A1 (collagen type I alpha 1 chain)
- CXCL8 (C-X-C motif chemokine ligand 8)
- STAT1 (signal transducer and activator of transcription 1)
- SERPINE1 (serpin family E member 1)
- PARP14 (poly(ADP-ribose) polymerase family member 14)
- EGR1 (early growth response 1)
- ITPR1 (inositol 1,4,5-trisphosphate receptor type 1)
- SP100 (SP100 nuclear body protein)
- RAB7A (RAB7A, member RAS oncogene family)
- SLIT2 (slit guidance ligand 2)
- TPT1 (tumor protein, translationally-controlled 1)
- TMSB10 (thymosin beta 10)
- TMEM178B (transmembrane protein 178B)
- FBXO32 (F-box protein 32)
- MARCKS (myristoylated alanine rich protein kinase C substrate)
- PLOD2 (procollagen-lysine,2-oxoglutarate 5-dioxygenase 2)
- IQCJ-SCHIP1 (IQCJ-SCHIP1 readthrough)
- PFKFB4 (6-phosphofructo-2-kinase/fructose-2,6-biphosphatase 4)
- HSP90B1 (heat shock protein 90 beta family member 1)
- GNAS (GNAS complex locus)
- ZC3HAV1 (zinc finger CCCH-type containing, antiviral 1)
- COL1A2 (collagen type I alpha 2 chain)
- EXT1 (exostosin glycosyltransferase 1)
- PTMA (prothymosin alpha)
- RABGEF1 (RAB guanine nucleotide exchange factor 1)
- ZSWIM6 (zinc finger SWIM-type containing 6)
- CADM1 (cell adhesion molecule 1)
- ZMYND8 (zinc finger MYND-type containing 8)
- COL6A2 (collagen type VI alpha 2 chain)
- SQSTM1 (sequestosome 1)
- SAMD9 (sterile alpha motif domain containing 9)
- JUN (Jun proto-oncogene, AP-1 transcription factor subunit)
- SPOCK1 (SPARC (osteonectin), cwcv and kazal like domains proteoglycan 1)
- NREP (neuronal regeneration related protein)
- XAF1 (XIAP associated factor 1)
- FOSB (FosB proto-oncogene, AP-1 transcription factor subunit)
- IFRD1 (interferon related developmental regulator 1)
- ZEB2 (zinc finger E-box binding homeobox 2)
- RPS8 (ribosomal protein S8)
- PTPRG (protein tyrosine phosphatase receptor type G)
- WSB1 (WD repeat and SOCS box containing 1)
- NAV1 (neuron navigator 1)
- OSBPL8 (oxysterol binding protein like 8)
- ZNFX1 (zinc finger NFX1-type containing 1)
- IFIH1 (interferon induced with helicase C domain 1)
- BZW2 (basic leucine zipper and W2 domains 2)
- IFI16 (interferon gamma inducible protein 16)
- ZHX2 (zinc fingers and homeoboxes 2)
- IER3 (immediate early response 3)
- KDM5B (lysine demethylase 5B)
- ANXA2 (annexin A2)
- RALY (RALY heterogeneous nuclear ribonucleoprotein)
- NABP1 (nucleic acid binding protein 1)
- FGFR1 (fibroblast growth factor receptor 1)
- MAGI2 (membrane associated guanylate kinase, WW and PDZ domain containing 2)
- INTS6 (integrator complex subunit 6)
- RND3 (Rho family GTPase 3)
- RPL23 (ribosomal protein L23)
- TNNC1 (troponin C1, slow skeletal and cardiac type)
- RIGI (RNA sensor RIG-I)
- RPLP1 (ribosomal protein lateral stalk subunit P1)
- ZEB1 (zinc finger E-box binding homeobox 1)
- RRBP1 (ribosome binding protein 1)
- TMEM263 (transmembrane protein 263)
- MAML2 (mastermind like transcriptional coactivator 2)
- ROBO1 (roundabout guidance receptor 1)
- FOS (Fos proto-oncogene, AP-1 transcription factor subunit)
- KCNMA1 (potassium calcium-activated channel subfamily M alpha 1)
- ASAP1 (ArfGAP with SH3 domain, ankyrin repeat and PH domain 1)
- HSP90AA1 (heat shock protein 90 alpha family class A member 1)
- RPS24 (ribosomal protein S24)
- SERPINH1 (serpin family H member 1)
- SDCBP (syndecan binding protein)
- ADAMTS6 (ADAM metallopeptidase with thrombospondin type 1 motif 6)
- ARL4C (ARF like GTPase 4C)
- HM13 (histocompatibility minor 13)
- SLC38A2 (solute carrier family 38 member 2)
- GLIS3 (GLIS family zinc finger 3)
- EIF2AK2 (eukaryotic translation initiation factor 2 alpha kinase 2)
- CAVIN1 (caveolae associated protein 1)
- IGFBP3 (insulin like growth factor binding protein 3)
- HLA-C (major histocompatibility complex, class I, C)
- RPL35A (ribosomal protein L35a)
- RAB1A (RAB1A, member RAS oncogene family)
- DLG1 (discs large MAGUK scaffold protein 1)
- TJP1 (tight junction protein 1)
- RPL32 (ribosomal protein L32)
- FRMD4A (FERM domain containing 4A)
- LPP (LIM domain containing preferred translocation partner in lipoma)
- GRB10 (growth factor receptor bound protein 10)
- SLC16A1 (solute carrier family 16 member 1)

Set: Methyl aminolevulinate (hydrochloride)_RPMI-7951
Methyl aminolevulinate (hydrochloride) perturbation in RPMI-7951 cell line (Tahoe Therapeutics)
